Mbnl2 Binding Sites In Hippocampus From Myotonic Dystrophy 1 Patients Vs Healthy Controls GSE68890
Homo sapiens, Enrichr library HDSigDB Human 2021

Study: GSE68890
Set type: gene signatures collected for Huntington's disease research
Resource: https://www.hdinhd.org/

Genes (105):
GFM2, TP53INP2, MYO16, POT1, ARL15, ACBD7, CRYL1, UBR7, COPRS, RFT1, GABRA3, PYGO2, NPPB, MICAL2, VCAN, SELENOW, CLINT1, IRF2BP1, AQP3, POU6F2, ELFN1, CLEC2D, PSAT1, RAP1BL, RPS6KA6,
ATP6V1H, ATP5PO, LSM4, PAX6, UNC79, OGFRL1, RAD1, KDM5C, GABRA2, SLC8A2, RBX1, PCYOX1, SMARCA1, GPX4, CRK, OTUD6B, TMCC2, URB1, PAM, SLC17A7, MAP3K4, NR2F6, BMERB1, SOWAHA, PTK2B,
LRP8, CAPZB, ST8SIA6, CNDP1, RAI1, KCND3, TIAM1, TC2N, PCDH8, ZNF384, EIF2AK3, DUSP6, TBC1D32, PIM1, KRIT1, LARP4B, CXCL12, GYG1, ASCC3, PTH2, GID4, SLK, NCK2, LRRN1, HNRNPH2,
TBK1, CCT8, PAPOLG, KCNIP4, MYLK, ALDOC, ALS2, UGGT1, SEC22B, MICU2, RCOR1, AKAP7, CD44, PDE7A, TSG101, AGT, GRB10, DMWD, EPHA7, UBE2R2, TBC1D9, ATG10, MCF2, RAP1B, SLC25A4,
OGFOD3, AP3B2, KCNIP2, SEPTIN10, PRKCG
